# LJP009 HEPG2 24H-PD-0325901-3.33

Organism: Homo sapiens
Source: Enrichr library LINCS L1000 Chem Pert
Set type: genes differentially expressed after treatment with a drug or compound
Resource: https://clue.io/

Up-regulated or higher (117):
- ABHD4 (abhydrolase domain containing 4, N-acyl phospholipase B)
- ACAA1 (acetyl-CoA acyltransferase 1)
- ACSL1 (acyl-CoA synthetase long chain family member 1)
- ADAM10 (ADAM metallopeptidase domain 10)
- ADGRG1 (adhesion G protein-coupled receptor G1)
- ALAD (aminolevulinate dehydratase)
- ALDH4A1 (aldehyde dehydrogenase 4 family member A1)
- AMDHD2 (amidohydrolase domain containing 2)
- ATF7IP (activating transcription factor 7 interacting protein)
- BBOX1 (gamma-butyrobetaine hydroxylase 1)
- BST2 (bone marrow stromal cell antigen 2)
- C5 (complement C5)
- CAT (catalase)
- CCL5 (C-C motif chemokine ligand 5)
- CCNG2 (cyclin G2)
- CDK19 (cyclin dependent kinase 19)
- CDKN2C (cyclin dependent kinase inhibitor 2C)
- CEBPA (CCAAT enhancer binding protein alpha)
- CFB (complement factor B)
- CHI3L2 (chitinase 3 like 2)
- CRYAB (crystallin alpha B)
- CYFIP2 (cytoplasmic FMR1 interacting protein 2)
- DAPK1 (death associated protein kinase 1)
- DBI (diazepam binding inhibitor, acyl-CoA binding protein)
- DDIT4 (DNA damage inducible transcript 4)
- DDX3Y (DEAD-box helicase 3 Y-linked)
- DEFB1 (defensin beta 1)
- DHRS7 (dehydrogenase/reductase 7)
- DUSP1 (dual specificity phosphatase 1)
- DUSP10 (dual specificity phosphatase 10)
- EFS (embryonal Fyn-associated substrate)
- EGFL6 (EGF like domain multiple 6)
- ERBB2 (erb-b2 receptor tyrosine kinase 2)
- FADS1 (fatty acid desaturase 1)
- FADS2 (fatty acid desaturase 2)
- FAH (fumarylacetoacetate hydrolase)
- FOLR1 (folate receptor alpha)
- FOSL2 (FOS like 2, AP-1 transcription factor subunit)
- FOXO4 (forkhead box O4)
- FXYD2 (FXYD domain containing ion transport regulator 2)
- GDPD5 (glycerophosphodiester phosphodiesterase domain containing 5)
- GPER1 (G protein-coupled estrogen receptor 1)
- GPM6A (glycoprotein M6A)
- GPR137B (G protein-coupled receptor 137B)
- GSTA4 (glutathione S-transferase alpha 4)
- HCP5 (HLA complex P5)
- HLA-B (major histocompatibility complex, class I, B)
- HMGCS1 (3-hydroxy-3-methylglutaryl-CoA synthase 1)
- HMOX1 (heme oxygenase 1)
- HOXA5 (homeobox A5)
- HSDL2 (hydroxysteroid dehydrogenase like 2)
- ID2 (inhibitor of DNA binding 2)
- ITGB2 (integrin subunit beta 2)
- KAZN (kazrin, periplakin interacting protein)
- KCNJ16 (potassium inwardly rectifying channel subfamily J member 16)
- KLHDC2 (kelch domain containing 2)
- KYNU (kynureninase)
- LMO2 (LIM domain only 2)
- LTF (lactotransferrin)
- LY75 (lymphocyte antigen 75)
- MAGED1 (MAGE family member D1)
- MAGED2 (MAGE family member D2)
- MAPT (microtubule associated protein tau)
- MINDY1 (MINDY lysine 48 deubiquitinase 1)
- MMP7 (matrix metallopeptidase 7)
- MPC2 (mitochondrial pyruvate carrier 2)
- MSMO1 (methylsterol monooxygenase 1)
- MSRB2 (methionine sulfoxide reductase B2)
- MTMR11 (myotubularin related protein 11)
- MTSS1 (MTSS I-BAR domain containing 1)
- MVP (major vault protein)
- MYO6 (myosin VI)
- NDUFA1 (NADH:ubiquinone oxidoreductase subunit A1)
- NFIL3 (nuclear factor, interleukin 3 regulated)
- NIPSNAP1 (nipsnap homolog 1)
- NUPR1 (nuclear protein 1, transcriptional regulator)
- NXT2 (nuclear transport factor 2 like export factor 2)
- OXTR (oxytocin receptor)
- PBLD (phenazine biosynthesis like protein domain containing)
- PDLIM1 (PDZ and LIM domain 1)
- PDZK1 (PDZ domain containing 1)
- PDZK1IP1 (PDZK1 interacting protein 1)
- PEPD (peptidase D)
- PHYH (phytanoyl-CoA 2-hydroxylase)
- PRKAR2B (protein kinase cAMP-dependent type II regulatory subunit beta)
- PROM1 (prominin 1)
- PRUNE1 (prune exopolyphosphatase 1)
- PTX3 (pentraxin 3)
- QPRT (quinolinate phosphoribosyltransferase)
- RAB40B (RAB40B, member RAS oncogene family)
- RAB9A (RAB9A, member RAS oncogene family)
- RARRES1 (retinoic acid receptor responder 1)
- RBKS (ribokinase)
- RGS1 (regulator of G protein signaling 1)
- RRAGD (Ras related GTP binding D)
- SCD (stearoyl-CoA desaturase)
- SERPINA3 (serpin family A member 3)
- SESN1 (sestrin 1)
- SIDT2 (SID1 transmembrane family member 2)
- SLC4A4 (solute carrier family 4 member 4)
- SLC7A7 (solute carrier family 7 member 7)
- SLPI (secretory leukocyte peptidase inhibitor)
- SRGN (serglycin)
- STAT3 (signal transducer and activator of transcription 3)
- SYNE2 (spectrin repeat containing nuclear envelope protein 2)
- SYT11 (synaptotagmin 11)
- TBX2 (T-box transcription factor 2)
- TDRD7 (tudor domain containing 7)
- TM7SF2 (transmembrane 7 superfamily member 2)
- TMSB15A (thymosin beta 15A)
- TNFSF10 (TNF superfamily member 10)
- TTC3 (tetratricopeptide repeat domain 3)
- TUBA1A (tubulin alpha 1a)
- UCHL1 (ubiquitin C-terminal hydrolase L1)
- UGT2B28 (UDP glucuronosyltransferase family 2 member B28)
- VAT1 (vesicle amine transport 1)
- WWOX (WW domain containing oxidoreductase)

Down-regulated or lower (138):
- ACTG2 (actin gamma 2, smooth muscle)
- ADAM9 (ADAM metallopeptidase domain 9)
- AEBP1 (AE binding protein 1)
- AKAP12 (A-kinase anchoring protein 12)
- ALDH1A3 (aldehyde dehydrogenase 1 family member A3)
- ANXA1 (annexin A1)
- AREG (amphiregulin)
- ARHGDIA (Rho GDP dissociation inhibitor alpha)
- BYSL (bystin like)
- CALD1 (caldesmon 1)
- CAV1 (caveolin 1)
- CBFB (core-binding factor subunit beta)
- CCN1 (cellular communication network factor 1)
- CCNE2 (cyclin E2)
- CD24 (CD24 molecule)
- CD55 (CD55 molecule (Cromer blood group))
- CD9 (CD9 molecule)
- CEACAM1 (CEA cell adhesion molecule 1)
- CEMIP (cell migration inducing hyaluronidase 1)
- CEMIP2 (cell migration inducing hyaluronidase 2)
- CILP (cartilage intermediate layer protein)
- CISH (cytokine inducible SH2 containing protein)
- CLEC2B (C-type lectin domain family 2 member B)
- COL15A1 (collagen type XV alpha 1 chain)
- COL1A2 (collagen type I alpha 2 chain)
- COL3A1 (collagen type III alpha 1 chain)
- COL6A3 (collagen type VI alpha 3 chain)
- CPE (carboxypeptidase E)
- CRYBG3 (crystallin beta-gamma domain containing 3)
- CXCL9 (C-X-C motif chemokine ligand 9)
- CYTL1 (cytokine like 1)
- DDX21 (DExD-box helicase 21)
- DHRS2 (dehydrogenase/reductase 2)
- DSG2 (desmoglein 2)
- DUSP6 (dual specificity phosphatase 6)
- EFHD2 (EF-hand domain family member D2)
- EGR1 (early growth response 1)
- EGR3 (early growth response 3)
- EIF1AX (eukaryotic translation initiation factor 1A X-linked)
- EIF4A1 (eukaryotic translation initiation factor 4A1)
- EIF5A (eukaryotic translation initiation factor 5A)
- ELK3 (ETS transcription factor ELK3)
- EMP1 (epithelial membrane protein 1)
- ENO1 (enolase 1)
- EPCAM (epithelial cell adhesion molecule)
- EPHA2 (EPH receptor A2)
- EREG (epiregulin)
- ESR1 (estrogen receptor 1)
- ETS2 (ETS proto-oncogene 2, transcription factor)
- F2RL1 (F2R like trypsin receptor 1)
- F3 (coagulation factor III, tissue factor)
- FAT1 (FAT atypical cadherin 1)
- FHL2 (four and a half LIM domains 2)
- FILIP1L (filamin A interacting protein 1 like)
- FNDC3A (fibronectin type III domain containing 3A)
- FOSL1 (FOS like 1, AP-1 transcription factor subunit)
- FST (follistatin)
- GAL (galanin and GMAP prepropeptide)
- GNG11 (G protein subunit gamma 11)
- GRWD1 (glutamate rich WD repeat containing 1)
- HES1 (hes family bHLH transcription factor 1)
- HK2 (hexokinase 2)
- HSPA8 (heat shock protein family A (Hsp70) member 8)
- HSPH1 (heat shock protein family H (Hsp110) member 1)
- HTRA1 (HtrA serine peptidase 1)
- ICAM1 (intercellular adhesion molecule 1)
- IER3 (immediate early response 3)
- IFRD2 (interferon related developmental regulator 2)
- IGF1 (insulin like growth factor 1)
- IGHD (immunoglobulin heavy constant delta)
- IGHM (immunoglobulin heavy constant mu)
- IGKV4-1 (immunoglobulin kappa variable 4-1)
- IL1R1 (interleukin 1 receptor type 1)
- INPP1 (inositol polyphosphate-1-phosphatase)
- IPO13 (importin 13)
- ITGA6 (integrin subunit alpha 6)
- ITGB5 (integrin subunit beta 5)
- JCHAIN (joining chain of multimeric IgA and IgM)
- KIT (KIT proto-oncogene, receptor tyrosine kinase)
- KRT18 (keratin 18)
- KRT8 (keratin 8)
- LPAR6 (lysophosphatidic acid receptor 6)
- MAFF (MAF bZIP transcription factor F)
- MAL (mal, T cell differentiation protein (MAL blood group))
- MAP2K3 (mitogen-activated protein kinase kinase 3)
- MBNL2 (muscleblind like splicing regulator 2)
- MRTO4 (MRT4 homolog, ribosome maturation factor)
- MT1E (metallothionein 1E)
- MTHFD2 (methylenetetrahydrofolate dehydrogenase (NADP+ dependent) 2, methenyltetrahydrofolate cyclohydrolase)
- MYH11 (myosin heavy chain 11)
- NBL1 (NBL1, DAN family BMP antagonist)
- NOLC1 (nucleolar and coiled-body phosphoprotein 1)
- NOP16 (NOP16 nucleolar protein)
- ODC1 (ornithine decarboxylase 1)
- PHLDA1 (pleckstrin homology like domain family A member 1)
- PHLDA2 (pleckstrin homology like domain family A member 2)
- PKP2 (plakophilin 2)
- PLS3 (plastin 3)
- PNO1 (partner of NOB1 homolog)
- PTGER2 (prostaglandin E receptor 2)
- PTPRN2 (protein tyrosine phosphatase receptor type N2)
- RCAN2 (regulator of calcineurin 2)
- RIOX2 (ribosomal oxygenase 2)
- RRM2 (ribonucleotide reductase regulatory subunit M2)
- RRS1 (regulator of ribosome synthesis 1)
- SCG5 (secretogranin V)
- SERPINE2 (serpin family E member 2)
- SFRP4 (secreted frizzled related protein 4)
- SHC1 (SHC adaptor protein 1)
- SLC12A2 (solute carrier family 12 member 2)
- SLC16A3 (solute carrier family 16 member 3)
- SLC20A1 (solute carrier family 20 member 1)
- SLC25A32 (solute carrier family 25 member 32)
- SLC35F2 (solute carrier family 35 member F2)
- SLC38A2 (solute carrier family 38 member 2)
- SLCO4A1 (solute carrier organic anion transporter family member 4A1)
- SNX7 (sorting nexin 7)
- SOCS2 (suppressor of cytokine signaling 2)
- SPARCL1 (SPARC like 1)
- STIP1 (stress induced phosphoprotein 1)
- TENT4A (terminal nucleotidyltransferase 4A)
- TFF3 (trefoil factor 3)
- TFPI (tissue factor pathway inhibitor)
- TFPI2 (tissue factor pathway inhibitor 2)
- TFRC (transferrin receptor)
- TGFBR2 (transforming growth factor beta receptor 2)
- THBS1 (thrombospondin 1)
- THBS2 (thrombospondin 2)
- TM4SF1 (transmembrane 4 L six family member 1)
- TMEM70 (transmembrane protein 70)
- TSPAN4 (tetraspanin 4)
- TSPAN5 (tetraspanin 5)
- TXNDC9 (thioredoxin domain containing 9)
- UBXN8 (UBX domain protein 8)
- UPP1 (uridine phosphorylase 1)
- WARS1 (tryptophanyl-tRNA synthetase 1)
- XBP1 (X-box binding protein 1)
- XIST (X inactive specific transcript)
